Organism: Homo sapiens
Source: Enrichr library FANTOM6 lncRNA KD DEGs
Set type: genes differentially expressed after knockdown, knockout, mutation or overexpression of the named gene
Resource: https://fantom.gsc.riken.jp/6/

Up-regulated or higher (150):
- ABCA1 (ATP binding cassette subfamily A member 1)
- ABCB9 (ATP binding cassette subfamily B member 9)
- ACP5 (acid phosphatase 5, tartrate resistant)
- ACSS3 (acyl-CoA synthetase short chain family member 3)
- ADGRE2 (adhesion G protein-coupled receptor E2)
- AHR (aryl hydrocarbon receptor)
- ALDOC (aldolase, fructose-bisphosphate C)
- APOBEC3C (apolipoprotein B mRNA editing enzyme catalytic subunit 3C)
- ARRDC2 (arrestin domain containing 2)
- ARSG (arylsulfatase G)
- BTN2A2 (butyrophilin subfamily 2 member A2)
- C20orf96 (chromosome 20 open reading frame 96)
- C9orf43 (chromosome 9 open reading frame 43)
- CASP9 (caspase 9)
- CBLN2 (cerebellin 2 precursor)
- CCDC102B (coiled-coil domain containing 102B)
- CCN3 (cellular communication network factor 3)
- CD163L1 (CD163 molecule like 1)
- CD40 (CD40 molecule)
- CD68 (CD68 molecule)
- CEND1 (cell cycle exit and neuronal differentiation 1)
- CHCHD10 (coiled-coil-helix-coiled-coil-helix domain containing 10)
- CHST2 (carbohydrate sulfotransferase 2)
- CITED4 (Cbp/p300 interacting transactivator with ED-rich tail 4)
- CLDN1 (claudin 1)
- CNFN (cornifelin)
- COL4A1 (collagen type IV alpha 1 chain)
- COL5A3 (collagen type V alpha 3 chain)
- COLEC10 (collectin subfamily member 10)
- COMTD1 (catechol-O-methyltransferase domain containing 1)
- CROT (carnitine O-octanoyltransferase)
- CTSK (cathepsin K)
- CYB5R1 (cytochrome b5 reductase 1)
- DCBLD2 (discoidin, CUB and LCCL domain containing 2)
- DLL4 (delta like canonical Notch ligand 4)
- DRC10 (dynein regulatory complex subunit 10)
- DUSP6 (dual specificity phosphatase 6)
- DYRK1B (dual specificity tyrosine phosphorylation regulated kinase 1B)
- DYRK3 (dual specificity tyrosine phosphorylation regulated kinase 3)
- EIF4EBP3 (eukaryotic translation initiation factor 4E binding protein 3)
- EPHX4 (epoxide hydrolase 4)
- FAM174A (family with sequence similarity 174 member A)
- FAM20A (FAM20A golgi associated secretory pathway pseudokinase)
- FAM43A (family with sequence similarity 43 member A)
- FARSA-AS1 (FARSA antisense RNA 1)
- FLRT3 (fibronectin leucine rich transmembrane protein 3)
- FLT1 (fms related receptor tyrosine kinase 1)
- FMN1 (formin 1)
- FMOD (fibromodulin)
- FZD8 (frizzled class receptor 8)
- GAP43 (growth associated protein 43)
- HES1 (hes family bHLH transcription factor 1)
- HSD17B14 (hydroxysteroid 17-beta dehydrogenase 14)
- HSPH1 (heat shock protein family H (Hsp110) member 1)
- HVCN1 (hydrogen voltage gated channel 1)
- ID4 (inhibitor of DNA binding 4)
- IER3 (immediate early response 3)
- IFITM1 (interferon induced transmembrane protein 1)
- INAFM1 (InaF motif containing 1)
- IP6K2 (inositol hexakisphosphate kinase 2)
- ITGA2 (integrin subunit alpha 2)
- ITGA8 (integrin subunit alpha 8)
- KANTR (KANTR integral membrane protein)
- KCNJ15 (potassium inwardly rectifying channel subfamily J member 15)
- KIAA1217 (KIAA1217)
- KYNU (kynureninase)
- LAMC2 (laminin subunit gamma 2)
- LINC00665 (long independently transcribed non-coding RNA 665)
- LINC01291 (long independently transcribed non-coding RNA 1291)
- LPAR3 (lysophosphatidic acid receptor 3)
- LRRC49 (leucine rich repeat containing 49)
- LURAP1L (leucine rich adaptor protein 1 like)
- LYPD1 (LY6/PLAUR domain containing 1)
- MAP4K2 (mitogen-activated protein kinase kinase kinase kinase 2)
- MEF2D (myocyte enhancer factor 2D)
- MICOS10-NBL1 (MICOS10-NBL1 readthrough)
- MINCR (MYC-induced long non-coding RNA)
- MIR137HG (MIR137 host gene)
- MIR4449 (microRNA 4449)
- MIR4638 (microRNA 4638)
- MMP1 (matrix metallopeptidase 1)
- MMP10 (matrix metallopeptidase 10)
- MTUS1 (microtubule associated scaffold protein 1)
- NAALADL1 (N-acetylated alpha-linked acidic dipeptidase like 1)
- NAMPT (nicotinamide phosphoribosyltransferase)
- NCKAP5 (NCK associated protein 5)
- NCKAP5-AS2 (NCKAP5 antisense RNA 2)
- NEU1 (neuraminidase 1)
- NOTCH3 (notch receptor 3)
- ORAI3 (ORAI calcium release-activated calcium modulator 3)
- OTULINL (OTU deubiquitinase with linear linkage specificity like)
- PCDHGC5 (protocadherin gamma subfamily C, 5)
- PGM2L1 (phosphoglucomutase 2 like 1)
- PHLDB1 (pleckstrin homology like domain family B member 1)
- PLAT (plasminogen activator, tissue type)
- PLEKHN1 (pleckstrin homology domain containing N1)
- POLB (DNA polymerase beta)
- POU2F2 (POU class 2 homeobox 2)
- PRDM1 (PR/SET domain 1)
- PROCR (protein C receptor)
- PRSS35 (serine protease 35)
- PTMAP5 (prothymosin alpha pseudogene 5)
- RELL2 (RELT like 2)
- RFXANK (regulatory factor X associated ankyrin containing protein)
- RIN2 (Ras and Rab interactor 2)
- RNF152 (ring finger protein 152)
- RNU1-39P (RNA, U1 small nuclear 39, pseudogene)
- ROBO4 (roundabout guidance receptor 4)
- ROGDI (rogdi atypical leucine zipper)
- RPL12 (ribosomal protein L12)
- RPS29 (ribosomal protein S29)
- RPS3AP20 (RPS3A pseudogene 20)
- S100A3 (S100 calcium binding protein A3)
- SEC14L2 (SEC14 like lipid binding 2)
- SEMA6C (semaphorin 6C)
- SEMA6D (semaphorin 6D)
- SERPINB10 (serpin family B member 10)
- SERPINB2 (serpin family B member 2)
- SERPINB7 (serpin family B member 7)
- SHC4 (SHC adaptor protein 4)
- SLC12A6 (solute carrier family 12 member 6)
- SLC14A1 (solute carrier family 14 member 1 (Kidd blood group))
- SLC16A6 (solute carrier family 16 member 6)
- SLC20A1 (solute carrier family 20 member 1)
- SLC35F2 (solute carrier family 35 member F2)
- SLC46A3 (solute carrier family 46 member 3)
- SLC66A1 (solute carrier family 66 member 1)
- SLC6A15 (solute carrier family 6 member 15)
- SNORA26 (small nucleolar RNA, H/ACA box 26)
- SNPH (syntaphilin)
- SOD3 (superoxide dismutase 3)
- SPATC1L (spermatogenesis and centriole associated 1 like)
- SPHK1 (sphingosine kinase 1)
- SPRY4 (sprouty RTK signaling antagonist 4)
- STC1 (stanniocalcin 1)
- STING1 (stimulator of interferon response cGAMP interactor 1)
- TCP11L2 (t-complex 11 like 2)
- TMEM191A (transmembrane protein 191A (pseudogene))
- TMEM204 (transmembrane protein 204)
- TMEM26 (transmembrane protein 26)
- TNFRSF6B (TNF receptor superfamily member 6b)
- TP53 (tumor protein p53)
- TRIM13 (tripartite motif containing 13)
- TRMT10C (tRNA methyltransferase 10C, mitochondrial RNase P subunit)
- TRPA1 (transient receptor potential cation channel subfamily A member 1)
- TSPAN9 (tetraspanin 9)
- TSPYL2 (TSPY like 2)
- TSSC2 (tumor suppressing subtransferable candidate 2 (pseudogene))
- TUBB1 (tubulin beta 1 class VI)
- WBP2 (WW domain binding protein 2)

Down-regulated or lower (337):
A2M, ABCC1, ADAM12, ADAMTS15, ADAMTSL1, ADAT2, AFF3, AGAP1, ALDH1A1, ALDH1L2, ALG14, ANGPT1, AP1G1, ARHGAP26, ARHGAP42, ASAP2, ATF7-NPFF, ATP8B1, AUTS2, B3GLCT, BCL2, BICC1, BMPER, BNC2, C1orf21,
C2orf42, C9, CA12, CABLES1, CACNA1A, CADPS2, CAMKMT, CCDC136, CCDC91, CCN1, CD46, CDH13, CDH24, CDH4, CENPP, CEP63, CLMB, CLOCK, CMKLR2, CNKSR3, COL11A1, COL24A1, COP1, CORO1C, CPA4,
CREB5, CRY2, CTNNAL1, CXCL12, CXCL14, CYP2R1, CYP4V2, DAPK2, DCLRE1A, DENND1A, DERA, DIAPH2, DIAPH3, DIO2, DIPK1A, DNAH5, DNM1, DNMT3B, DOCK1, DOCK2, DPYD, ECT2, ENOSF1, EPB41L2, EPB41L3,
EPG5, EPS8, ERCC6L2, ERV3-1, ERV3-1-ZNF117, EXOC6B, FAF1, FANCA, FBLN7, FBN2, FBXL7, FGF13, FHL1, FHOD3, FIBIN, FIRRM, FMN2, FSIP2-AS2, FUBP3, FYTTD1, GALNT18, GALNT2, GATD1, GBE1, GCNT1,
GFOD1, GJC1, GLIS1, GMDS-DT, GOLGA8A, GPD1L, GPR176, GREM1, GULP1, HERC2P9, HERC4, HIP1, HS2ST1, HSPB7, HUNK, IDE, IL32, INPP4A, IQCC, IRX3, ITGBL1, KCNH1, KIAA1328, KIF13A, KIF26A,
KIF26B, KIF3A, KLHL12, KLHL13, KRTAP2-3, LAMA5, LBH, LGR4, LIMCH1, LINC00856, LINC00937, LINC02018, LMBRD2, LMO7, LOXL1, LPP, LRIG1, LRP5L, LRRC15, LTBP4, MAF, MAMSTR, MAP2K3, MAPK8, MATN2,
MB21D2, MCU, MEF2C, MEG3, MEST, METTL22, MFSD6, MGLL, MID1, MIMS1, MIOS, MIPOL1, MIR138-1, MIR99AHG, MITF, MKX, MMP17, MND1, MRTFA, MSANTD2, MTCL1, MYBL1, MYEF2, MYO9A, NAALADL2,
NBEA, NCALD, NEGR1, NEIL3, NEMF, NFIA, NFKB1, NGF, NHS, NLGN1, NOVA1, NPAS2, NR1D2, NR2F2-AS1, NTF3, NUAK2, NVL, ODAD2, OSR1, OXTR, PALLD, PALM2AKAP2, PARD3, PARD3B, PARP14,
PDS5A, PDSS2, PEAR1, PGAP1, PGM5, PHACTR1, PHF14, PHF20L1, PHYKPL, PIR, PITPNM2, PITPNM3, PLA2R1, PLEKHA6, PLEKHO2, PLPP4, PLXNA2, PPARG, PPAT, PPP3CA, PPP6R2, PRDM5, PRDX6-AS1, PRKD1, PRKDC,
PROCA1, PRUNE2, PTGFR, PTGIS, PTK2, PTPN3, PTPRD, PXMP2, RAB15, RAD50, RAD51, RAD51D, RAMP1, RAPGEF6, RAPH1, RASA1, RASD1, RECK, REXO5, RFX2, RGCC, RGMA, RGS7, RHOBTB1, RHOJ,
RIPOR2, RNASEH1-DT, RNF185, RNLS, RPAP1, RPS6KA2, RPS6KA3, SAMD12, SAMD4A, SCAI, SCN5A, SEMA3B, SEMA3C, SEMA7A, SESTD1, SH3RF1, SH3RF2, SH3YL1, SIK3, SIL1, SIMC1, SLC10A7, SLC25A29, SLC35D2, SLC4A7,
SLC8A1, SLIT3, SMARCC2, SMC2, SMIM7, SORD, SPPL3, SSPN, ST3GAL1, STAC, STK33, STK39, STOML1, STXBP6, SVEP1, SYNC, TBC1D32, TBC1D5, TBCD, TCF7, TDRP, TECPR2, TENM2, TENM3, TET1,
TEX2, TIA1, TIAM2, TLE1, TM4SF19-AS1, TMCO4, TNFRSF1B, TNIK, TNS1, TOP6BL, TP53BP1, TSHZ2, TTBK2, TTC28, TTC39B, TTC7A, TUBE1, TYRO3, UBE2E2, UXS1, VGLL3, VPS13B, VPS26B, VPS54, VSIR,
WDR25, WNT2, WNT2B, WWOX, WWP2, ZCCHC7, ZFYVE9, ZNF43, ZNF501, ZNF90, ZSWIM6, ZZZ3

Set: AC108488.3-ASO_G0234171_09-DEGs
